Organism: Homo sapiens
Source: Enrichr library FANTOM6 lncRNA KD DEGs
Set type: genes differentially expressed after knockdown, knockout, mutation or overexpression of the named gene
Resource: https://fantom.gsc.riken.jp/6/

Down-regulated or lower (6):
TMTC3 PARP14 TRPA1 VPS16 UST PRDX6-AS1

Set: RP11-296O14.3-ASO_G0203739_AD_03-DEGs
